Up-regulated Genes In Cerebellum Of HD Q175 Mice PMID26900923
Homo sapiens, Enrichr library HDSigDB Human 2021

Study: PMID:26900923
Set type: gene signatures collected for Huntington's disease research
Resource: https://www.hdinhd.org/

Genes (1151):
AACS, ABCB10, ABCB7, ABCC1, ABCC5, ABCD2, ABCD3, ABCD4, ABCF2, ABCF2-H2BK1, ABHD1, ABL1, ABLIM3, ACAA1, ACOT9, ACTR2, ACVR1C, ACVR2A, ACY3, ADAMTS18, ADAMTS6, ADAMTSL2, ADCYAP1R1, ADD1, ADGRB2,
ADGRB3, ADNP, ADRA2C, AFAP1, AFDN, AFF2, AGK, AHSA2P, AIFM2, AKAP12, AKR1A1, ALCAM, ALG6, ALMS1, AMFR, AMPH, ANAPC1, ANAPC5, ANGPT1, ANK3, ANKH, ANKRD10, ANKRD27, ANKRD37, ANKRD44,
ANKRD50, ANKRD61, ANKS6, ANO3, ANO5, ANP32A, ANP32CP, ANP32D, AP1G1, AP3B2, APBA2, APMAP, ARFGAP1, ARFGAP3, ARFGEF1, ARHGAP12, ARHGAP33, ARHGAP44, ARHGEF15, ARHGEF40, ARHGEF9, ARID1B, ARID2, ARL2BP, ARMC8,
ARMCX1, ARMCX5-GPRASP2, ARNT, ARPP21, ARSB, AS3MT, ASCC2, ASH2L, ASL, ASTN1, ASXL3, ATAD2B, ATE1, ATF2, ATG4A, ATOH8, ATP2B1, ATP5F1B, ATP5PO, ATP6AP1, ATP6V0A1, ATP6V1B2, ATP8A1, ATRX, ATXN10,
ATXN2L, ATXN7, ATXN7L3, ATXN7L3B, B3GAT2, B4GALT6, BARHL2, BAZ2B, BBS1, BBX, BCL2, BCL2L15, BCL9, BEX1, BEX2, BLMH, BMERB1, BMI1, BMP5, BPIFB6, BRAF, BRD7, BRD9, BRINP1, BRINP2,
BRINP3, BRPF3, BTBD8, CACNA1B, CACNA1E, CACNA2D1, CADM2, CADPS2, CALB2, CALD1, CALY, CAMK2D, CAPN1, CAPN12, CAPN5, CAPRIN2, CAPZA2, CARMIL1, CARMIL3, CARS1, CARS2, CASD1, CASK, CASTOR2, CASTOR3P,
CATSPERG, CBLB, CBR1, CBX2, CBX4, CBX8, CC2D1A, CCDC112, CCDC157, CCDC177, CCDC71L, CCNC, CCND1, CD200, CD47, CD70, CD83, CD99L2, CDC16, CDC42, CDC42BPB, CDC42BPG, CDH18, CDH20, CDH7,
CDH8, CDK10, CDK5, CDK5R1, CDKAL1, CDKL1, CDYL, CELF2, CELF4, CELF5, CEMIP, CENPB, CENPC, CENPF, CEP120, CEP135, CEP170, CEP250, CETN3, CGN, CHD3, CHD9, CHDH, CHL1, CHM,
CHMP1B, CHMP1B2P, CHRFAM7A, CHRNA7, CHUK, CILK1, CKAP4, CLASP2, CLEC7A, CLIC1, CMPK2, CMTR2, CNOT2, CNTN1, CNTN6, CNTNAP2, COL12A1, COL19A1, COMMD3-BMI1, COMP, COPG2, CORO1A, CORO7, CPS1, CRAT,
CREBBP, CREBZF, CRMP1, CROT, CSF2RA, CSMD1, CSMD3, CSNK1G3, CST7, CSTF2, CSTF2T, CTBP1, CTBP2, CTIF, CTSL, CTSV, CTTN, CUL4B, CYTH1, DAB1, DAPK1, DAXX, DCAF12L1, DCAF12L2, DCAF6,
DCLK2, DDAH2, DDX46, DECR1, DENND1A, DENND5B, DGKD, DHX36, DIP2C, DLAT, DLG3, DLG5, DLGAP1, DMWD, DNAJB5, DNAJC6, DOCK11, DOK7, DOT1L, DPP10, DPYSL3, DPYSL5, DSC2, DSEL, DTX3,
DYNC1I1, DYNC1I2, DZIP1, DZIP3, E2F2, E2F3, EBF4, ECE2, EFHD2, EHBP1, EID1, EIF2S3, EIF2S3B, EIF4A2, EIF4E3, ELAVL4, ELK3, ELMO1, ELMOD2, ELOA, ELOVL2, EML4, ENDOV, ENTR1, EOGT,
EPB41L4B, EPHA3, EPHA7, EPHB1, EPS8, ERBB4, ERC1, ERC2, ETV1, ETV4, EVL, EWSR1, EXD2, EXO5, EXOC7, EXT1, EXTL2, F8A1, F8A2, F8A3, FABP7, FAF1, FAHD2A, FAHD2B, FAM110B,
FAM114A2, FAM117B, FAM120C, FAM135A, FAM13A, FAM13B, FAM149A, FAM163B, FAM171B, FAM184B, FAM193A, FAM219B, FAM3A, FAM78B, FANCG, FANCL, FAR1, FBH1, FBXL5, FBXO10, FBXO11, FBXO21, FBXO25, FBXO41, FBXO9,
FDXACB1, FEM1A, FEM1B, FIG4, FKBP1B, FLOT1, FLOT2, FLRT3, FLT3LG, FMR1, FNDC3A, FNDC4, FOXJ3, FREM1, FRY, FRZB, FSD1, FSTL5, FUNDC2, FUOM, FUS, FUT8, FUZ, FXYD6, FXYD6P3,
FXYD7, FYN, GABRB3, GABRG2, GALNT11, GALNT2, GAPVD1, GAS1, GDAP1, GDI1, GLMN, GLRA2, GLYR1, GNB1, GNB5, GNG12, GNG2, GNL2, GNPTAB, GPATCH8, GPD1, GPD1L, GPD2, GPI, GPM6A,
GPR158, GPR17, GPR45, GPR85, GPRASP1, GPRASP2, GPRIN3, GRAMD1A, GRB10, GRIA2, GRIK2, GRIK5, GRK4, GRN, GSPT2, GTF2I, GTF2IRD2, GTF2IRD2B, GUF1, GUSB, H2BC13, H2BC18, H2BC5, HACE1, HAUS2,
HBS1L, HDAC6, HECA, HECW1, HECW2, HERC2, HIKESHI, HIP1, HIVEP1, HJURP, HMG20A, HMGN3, HMGN5, HNF1B, HNRNPD, HNRNPH2, HNRNPR, HOOK1, HOOK2, HP1BP3, HPCAL4, HPRT1, HS3ST5, HS6ST2, HSBP1,
HSPA2, HUS1, HYDIN, HYI, IBTK, ICA1, IDH3A, IDH3G, IDNK, IDS, IER5, IFT172, IFT57, IFT70A, IFT70B, IGFBP4, IGSF10, IK, IL1R1, ILK, IMPDH1, INPP4B, INTS6L, IPCEF1, IPO8,
IQGAP1, IQGAP2, IQSEC2, ISOC1, ITCH, ITGAV, ITGAX, ITGB3, JAZF1, JMJD7, KANSL1, KCNB2, KCNJ3, KCNK2, KCNQ1OT1, KCTD8, KDM1A, KIAA0408, KIAA0586, KIAA1549, KIAA1549L, KIDINS220, KIF16B, KLF12, KLHL12,
KLHL17, KLHL29, KLHL7, L1CAM, L3MBTL3, LANCL2, LCA5, LDOC1, LENG8, LETM2, LETMD1, LGR5, LHFPL2, LIMK2, LMNB1, LMTK3, LNX1, LNX2, LPCAT1, LRFN3, LRIG2, LRP1B, LRPAP1, LRRC3, LRRC42,
LRRC45, LRRC4C, LRRK2, LRRN1, LRRTM2, LRRTM3, LUC7L3, LUZP2, LYN, LYPLA1, LZTR1, MAB21L1, MAB21L2, MACROD1, MACROH2A1, MAGED2, MAGI1, MAML3, MAN2A1, MAN2C1, MAOA, MAP3K10, MAP3K4, MAP3K5, MAP3K7,
MAPK1, MAPK10, MAPK11, MARCHF7, MARCKS, MAST2, MATK, MATR3, MB21D2, MBD5, MCTP1, ME3, MED13L, MED24, MEF2C, MEG3, MEG8, MEIS1, MEST, METAP2, MFN1, MFSD8, MGAT1, MID2, MIGA1,
MINAR1, MLLT3, MNDA, MPDZ, MPND, MPPED2, MRLN, MRPL33, MTF2, MTIF2, MTLN, MTMR1, MTMR14, MTMR3, MTREX, MUC15, MVD, MYO19, MYT1, MYT1L, NAE1, NAGA, NALCN, NAP1L3, NAPB,
NAPG, NAV3, NBEA, NCALD, NCAM1, NCKAP5L, NCOA2, NCOA6, NCOR1, NDFIP1, NDST3, NDUFA13, NECAB1, NEDD4L, NEK6, NELL2, NEXMIF, NF1, NFATC2, NFIA, NFIB, NFKBIL1, NFXL1, NFYB, NHLH2,
NHLRC4, NHSL3, NIPAL3, NIPBL, NISCH, NLGN1, NNT, NOL4, NOS1AP, NOVA1, NPEPPS, NR2F1, NRG3, NRIP1, NRIP2, NRXN1, NSD2, NSMAF, NTF3, NTN4, NTRK3, NVL, NXN, NYAP1, NYAP2,
OCIAD1, OGT, ONECUT2, OSBPL3, OTOF, OTUD7A, OXR1, OXSR1, PABPN1, PACS1, PAG1, PAK1, PAK5, PARP12, PARP4, PARP8, PARVA, PASK, PAX6, PAXIP1, PCDH10, PCDH11X, PCDH11Y, PCDH15, PCDH8,
PCDH9, PCDHA5, PCDHB5, PCDHGB7, PCGF1, PCGF3, PCLO, PCNX1, PCSK2, PDE10A, PDE1C, PDE3A, PDE3B, PDK1, PDS5B, PEG13, PEX19, PFKP, PGM2L1, PGRMC1, PHACTR1, PHACTR3, PHC1, PHF2, PHF21A,
PHF3, PHLDB2, PHLPP2, PICK1, PIK3C3, PIK3CD, PIP5KL1, PJA1, PKD2, PKD2L2, PKIB, PKN1, PLA2G4A, PLAG1, PLCE1, PLCXD1, PLCXD2, PLD5, PLEK, PLEKHA5, PLEKHG3, PLPPR1, PLPPR3, PLPPR4, PLXNA2,
PLXNC1, PNISR, PNKP, PNMA3, PNPT1, POLR1D, POLR2A, POLR2M, POMGNT1, PPFIA2, PPFIA3, PPL, PPM1H, PPOX, PPP1R10, PPP1R12A, PPP1R14C, PPP1R26, PPP1R9A, PPP2R1A, PPP2R2B, PPP3CB, PPP4R1, PPP4R3A, PPP6R3,
PRELID3B, PRKACB, PRKAR1B, PRKCI, PRMT1, PRP4K, PRPSAP1, PRR16, PRR22, PRRC1, PRRG3, PSME1, PSPC1, PTCHD4, PTEN, PTK2, PTPA, PTPRD, PTPRG, PUM2, PURB, PXN, PYHIN1, RAB15, RAB3C,
RAB6B, RAB9B, RABGAP1, RABGAP1L, RACGAP1, RACK1, RAD21, RAG1, RALGAPB, RALYL, RANBP17, RAPGEF1, RAPGEF4, RASA4, RASA4B, RB1, RBM28, RCHY1, RDX, RELCH, RFC1, RFTN1, RGMB, RGS17, RGS19,
RGS9, RHBDL1, RIC1, RIMS2, RIMS3, RING1, RIOK1, RIOK3, RIPK2, RIT2, RMND5B, RNASEH2B, RND3, RNF103, RNF11, RNF112, RNF14, RNF144B, RNF38, RNF43, RNMT, RNPEP, ROBO1, ROCK1, RPRM,
RPS6KA6, RPS6KB1, RRAGA, RSF1, RSRC1, RTL8A, RTL8B, RTL8C, RTN1, RUNDC3B, RYR2, RYR3, SAMD4A, SAMHD1, SAMM50, SAMTOR, SATB1, SATB2, SBF2, SCAMP1, SCAPER, SCG5, SCN11A, SCRN1, SDC2,
SDCCAG8, SDK1, SEC61A2, SEMA3A, SEMA4G, SEMA5A, SENP6, SERAC1, SERBP1, SERF1A, SERF1B, SERINC1, SERPINA3, SERPINB2, SERPING1, SEZ6, SF3B2, SFI1, SFR1, SFRP4, SFXN1, SGIP1, SGO1, SH3BGR, SHISA9,
SIPA1L2, SLC16A14, SLC22A17, SLC25A12, SLC25A27, SLC25A40, SLC26A11, SLC2A13, SLC2A6, SLC30A4, SLC35A4, SLC35F3, SLC37A3, SLC39A10, SLC39A6, SLC44A5, SLC4A3, SLC4A7, SLC6A15, SLC7A4, SLC8A3, SLC9A9, SLIT3, SLITRK1, SLITRK2,
SLITRK3, SLITRK5, SLK, SMAP1, SMARCA1, SMC1A, SMC2, SMC5, SMIM10, SMIM10L1, SMIM10L2A, SMIM10L2B, SMIM30, SMOC1, SMPD4, SMS, SMURF1, SMYD2, SNCA, SNRNP48, SNRNP70, SNX13, SNX2, SNX22, SNX24,
SNX32, SOBP, SOX4, SPAG9, SPAST, SPCS3, SPEF1, SPG7, SPPL3, SPRED3, SPRN, SQOR, SRD5A3, SRPK2, SRRT, SRSF11, SRSF12, SRSF5, SS18, SSBP3, SSH2, SSTR3, ST18, ST6GALNAC5, ST7,
ST7L, ST8SIA3, STAG2, STAT3, STAT5B, STK3, STRBP, STRN4, STX12, STX6, STX7, STXBP5L, STYK1, SUGT1, SULT4A1, SUV39H1, SV2B, SVOP, SYN1, SYN2, SYNGR3, SYNPR, SYT1, SYT16, SYT5,
TADA2A, TAFA5, TANC2, TANK, TAOK2, TAP2, TAPBPL, TAPT1, TBC1D16, TBC1D22B, TBC1D31, TBCEL, TBR1, TCAF1, TCEAL1, TCEAL3, TCEAL5, TCERG1, TCF12, TCF4, TENM2, TEP1, TGFB3, THOC2, TIA1,
TIAL1, TIAM2, TIGD2, TLX3, TMEM121, TMEM131, TMEM131L, TMEM132C, TMEM132E, TMEM150A, TMEM169, TMEM183A, TMEM183BP, TMEM191B, TMEM191C, TMEM44, TMEM50A, TMEM68, TMEM87B, TMSB10, TMSB4X, TMTC2, TMUB1, TMX1, TMX3,
TNC, TNIK, TOMM40L, TOP2B, TPBG, TPCN2, TPMT, TRAF3, TRAK2, TRAPPC11, TRAPPC14, TRAPPC8, TRERF1, TRHDE, TRIM32, TRIM33, TRIM46, TRIM66, TRIP10, TRIP4, TRMT2B, TRO, TRPC1, TRPV2, TSGA10,
TTC13, TTC28, TUBB2A, TUBB2B, TUBGCP4, TUBGCP5, TUNAR, TUSC3, TXN, TXNRD2, UBA2, UBA3, UBE2E3, UBE2O, UCHL1, ULK2, UNC13B, UNC13C, URGCP, USP11, USP29, USP4, USP47, USP7, UST,
UTRN, VAMP2, VASH1, VAT1L, VEGFA, VLDLR, VPS13A, VPS13D, VPS37A, VPS41, VPS45, VPS54, VWA5B2, VWA8, WASF1, WASHC4, WDR1, WDR24, WDR44, WDR54, WDR59, WDSUB1, WSB1, WTIP, YBX1,
YEATS2, YWHAB, YWHAE, ZBTB34, ZC3H7B, ZC3HAV1, ZC4H2, ZCCHC12, ZCCHC14, ZCCHC18, ZCCHC8, ZCRB1, ZDHHC13, ZDHHC17, ZFAND6, ZFHX4, ZFP28, ZFP37, ZFP92, ZFPM1, ZFPM2, ZFR, ZFR2, ZHX1, ZIC5,
ZMYM2, ZMYND11, ZNF182, ZNF184, ZNF207, ZNF24, ZNF277, ZNF318, ZNF329, ZNF354C, ZNF385B, ZNF426, ZNF462, ZNF488, ZNF521, ZNF536, ZNF575, ZNF580, ZNF585A, ZNF585B, ZNF608, ZNF644, ZNF786, ZNF8, ZNF827,
ZWINT
